Organism: Homo sapiens
Source: Enrichr library RummaGEO DrugPerturbations 2025
Set type: genes differentially expressed after treatment with a drug or compound
Resource: https://rummageo.com/

Up-regulated or higher (1389):
AACS, AAMDC, AASDH, ABAT, ABCB9, ABCC10, ABCD3, ABHD11, ABHD2, ABHD3, ABHD4, ACAA1, ACACB, ACAD11, ACAD8, ACADSB, ACAP2, ACER2, ACER3, ACO1, ACOX1, ACSF2, ACTN4, ACVR1, ACVR2A,
ACYP2, ADAT1, ADCK5, ADCY4, ADD3, ADGRD1, ADI1, ADIPOR2, ADSS1, AFDN, AFF4, AGFG2, AGO1, AGO3, AHCYL2, ALAD, ALDH3A2, ALDH6A1, ALDOC, AMACR, AMFR, AMIGO3, ANAPC16, ANGEL2, ANKH,
ANKHD1-EIF4EBP3, ANKRD12, ANKRD13A, ANKRD13D, ANKRD49, ANKRD50, ANLN, ANO6, ANXA5, AP3B2, AP3M2, AP3S2, AP4E1, APLF, APLP2, APMAP, APOLD1, APPBP2, AQP3, ARFGAP3, ARG2, ARHGAP26, ARHGEF11, ARHGEF3, ARHGEF7,
ARID2, ARID3B, ARID4B, ARIH1, ARL13B, ARL15, ARL2BP, ARL6IP1, ARMH4, ARRDC3, ARRDC4, ARSD, ASAH1, ASAP1, ASB16, ASH1L, ASIC3, ASL, ASMTL, ASPM, ATAD2, ATF3, ATF7, ATF7IP, ATG16L2,
ATG2A, ATG2B, ATMIN, ATOSA, ATP10D, ATP11A, ATP11B, ATP1B1, ATP2B1, ATP6V1A, ATP6V1B2, ATP8A1, ATRN, ATRX, AZIN2, B3GNT2, B4GALT4, BACE1, BAHCC1, BAIAP2, BAIAP3, BAMBI, BARX2, BBS10, BBS7,
BCAP29, BCL11B, BCL2L11, BCORL1, BICDL1, BIRC2, BLOC1S2, BLVRB, BMP2K, BMPR2, BNIP3L, BOD1L1, BPHL, BRCA2, BRD2, BRD8, BRIP1, BSDC1, BSN, BTG1, BTG2, C10orf143, C17orf114, C18orf32, C1orf226,
C1orf74, C1QTNF6, C21orf91, C2CD3, C2orf92, C3orf52, C5, C6orf120, C6orf89, CA13, CACFD1, CADPS, CALM1, CALML6, CAPN5, CAPRIN2, CARD8, CASP3, CASP9, CASTOR2, CATSPERG, CBFA2T2, CBX5, CCDC144A, CCDC194,
CCDC39, CCDC69, CCDC82, CCDC87, CCL5, CCNE2, CCNG1, CCS, CCSER2, CD160, CD46, CD68, CDC42BPB, CDC42EP4, CDH24, CDK19, CDK5R2, CDKL5, CDKN2B, CDON, CDPF1, CDR2L, CELF1, CELF5, CELSR2,
CEMIP2, CENPE, CENPN, CEP104, CEP164, CEP19, CEP192, CEP290, CEP350, CEP63, CEP85L, CERS6, CERT1, CFAP44, CFAP70, CGGBP1, CHAD, CHCHD7, CHD6, CHRFAM7A, CIC, CIRBP, CKAP2, CKAP2L, CLASP1,
CLBA1, CLCC1, CLCN3, CLCN5, CLDN9, CLEC16A, CLIP1, CLIP2, CLIP3, CLSPN, CLTRN, CMTM6, CNNM4, CNOT4, COG2, COL6A1, COLEC11, COLQ, CORO1C, CPEB4, CPLANE1, CPM, CPNE1, CPNE3, CREBRF,
CRISPLD2, CRLF3, CRY1, CRY2, CRYBG3, CRYGS, CSRNP1, CSRNP2, CTNNA1, CTR9, CTSB, CTSK, CTSV, CUL9, CYB561A3, CYB561D1, CYB5D2, CYB5R1, CYP20A1, CYP46A1, CYRIA, CYTH1, CYTH2, CYTH3, DAAM1,
DACT3, DAG1, DALRD3, DBT, DCBLD2, DCP2, DCXR, DELE1, DGKE, DGKQ, DHDDS, DHRS12, DHRS2, DHX34, DHX8, DISP3, DLG5, DLGAP4, DMPK, DMTF1, DMWD, DMXL1, DNAH1, DNAJB13, DNAJB14,
DNAJB2, DNAJB4, DNAJC1, DNAJC6, DNASE1, DNASE1L1, DNER, DNM1L, DNM2, DNM3, DNMBP, DOK4, DOK7, DOP1A, DOP1B, DPF3, DPP3, DPYD, DPYSL3, DRC5, DUS4L-BCAP29, DUSP12, DUSP18, DUSP6, DYNC1H1,
DYNLL2, DYNLT1, DYRK3, EBF2, ECE1, EEF2, EFNA4, EFR3B, EGFL7, EGR1, EHD4, EIF4A2, EIF4EBP2, EIF5A2, ELAC1, ELL2, ELMO2, EML4, EML5, EML6, ENC1, ENDOD1, ENO2, ENTPD4, EP300,
EPAS1, EPB41L5, EPG5, EPHB3, EPHX1, EPM2AIP1, EPS8, ERC1, ERCC6, ERMAP, ERO1B, ERRFI1, ERV3-1, ESAM, ETS1, ETV5, EVI5L, EXOC3L1, EXT1, F11R, FAHD2B, FAM120AOS, FAM120B, FAM131A, FAM13B,
FAM149B1, FAM161B, FAM177A1, FAM219A, FAM222A, FAM234A, FAM241A, FAM53C, FAM76A, FAM91A1, FANCM, FARP2, FBH1, FBXL3, FBXO24, FBXO31, FBXO33, FBXO48, FBXW7, FCHSD1, FGD6, FGFR1, FGFR1OP2, FGFR3, FGFR4,
FHIP1B, FIGNL1, FILIP1L, FLACC1, FLNA, FLNB, FOS, FOSB, FOXO1, FOXO3, FOXP4, FPGT-TNNI3K, FRMD6, FRRS1, FRYL, FTH1, FTL, FYN, FZD1, FZD5, FZD7, GABARAPL2, GADD45B, GALNT10, GAREM1,
GARRE1, GATAD2B, GBA2, GCC2, GCLC, GDPD5, GGCX, GGNBP2, GIGYF2, GLB1, GLCCI1, GLCE, GLG1, GLS2, GNAI2, GNPTAB, GNS, GOLGA6A, GOLGA6B, GOLGA6L9, GOLGA8B, GOLGA8H, GOLGA8K, GOLGA8M, GOLGB1,
GOLM2, GON4L, GP1BA, GPAM, GPATCH2L, GPR137C, GPR155, GPS2, GPSM2, GRAMD2A, GRHL1, GRN, GSDMB, GSK3B, GSTM2, GTF3C1, GVQW3, GXYLT1, H1-0, H1-10, H1-2, H2AC11, H2AC4, H2AC6, H2BC12,
H2BC15, H2BC21, H2BC26, H2BC4, H2BC5, H2BC9, H3-3B, H3-7, H3C7, H4C15, H6PD, HABP4, HACD2, HAO2, HAPSTR1, HAUS3, HAUS4, HBEGF, HBP1, HDAC11, HDAC5, HDAC6, HEATR5A, HECTD1, HECTD4,
HELZ2, HERC1, HERC2, HERC4, HERPUD2, HEXD, HEXIM1, HEY2, HIF1AN, HLA-E, HMCES, HMGCL, HMGN2, HMOX1, HNRNPH1, HOMER2, HOXA10, HOXA9, HP1BP3, HPS5, HS1BP3, HSD11B1L, HSDL1, HSPA12A, HUWE1,
HYCC1, HYCC2, IBA57, IDS, IDUA, IER2, IER5, IFFO2, IFI30, IFI6, IFIT2, IFRD1, IFT172, IFT27, IGF2R, IGIP, IL10RA, IL11RA, IL18, IL6ST, ILRUN, IMPA1, IMPDH2, INKA2, INPP5F,
INTS2, INTS7, IQCN, IQGAP1, IQSEC2, IRF6, IRF7, IRF9, IRGC, ITGAM, ITGAV, ITGB5, ITPR2, ITPRID2, ITSN1, IZUMO4, JAK1, JMJD1C, JMJD7-PLA2G4B, JRKL, JUN, JUP, KANK2, KANSL3, KAT6A,
KATNIP, KBTBD8, KCNC3, KCNMB3, KCTD21, KDM3A, KDM4A, KDM4B, KDM5A, KDM7A, KEL, KHDRBS3, KHNYN, KIAA0319L, KIAA0513, KIAA1191, KIAA1958, KIDINS220, KIF13B, KIF14, KIF1B, KIF20B, KIF3A, KIF4A, KIF5B,
KLC1, KLF2, KLHL15, KLHL2, KLHL24, KLHL25, KLHL28, KLHL7, KMT2C, KNL1, KRABD2, KRCC1, L1TD1, LACTB, LAMA5, LAMP2, LCOR, LEMD3, LENG1, LENG8, LEPROT, LFNG, LGI4, LILRA5, LLGL2,
LMBR1L, LMBRD2, LMNA, LMO4, LMO7, LMTK2, LNPK, LNX2, LOC107987479, LONP1, LPCAT3, LPIN1, LPIN2, LRCH3, LRCH4, LRRC73, LRRFIP2, LUZP1, LYPD3, LYRM9, LZTS3, MACF1, MADD, MAGED4, MALT1,
MAN1A1, MAN1A2, MAN2A1, MAN2B2, MANBA, MAP1LC3B, MAP2K1, MAP3K14, MAP3K2, MAP3K3, MAP3K8, MAP4K3, MAPK8, MAPK8IP2, MAPK8IP3, MAPKBP1, MAPRE2, MARCHF2, MARK3, MAST2, MAST3, MATCAP2, MBD1, MCL1, MCOLN1,
MED13, MED15, MED23, MEGF9, MEIG1, MEIS3, MEP1B, MERTK, METAP1, METAP2, METTL25B, MEX3B, MFAP3, MFGE8, MFSD11, MGAT4A, MIA3, MICAL3, MICALL2, MIMS2, MINDY2, MINPP1, MKNK2, MKRN2, MLLT3,
MMAB, MMP24, MNMIP1, MOB3B, MON2, MORC2, MORC3, MOSPD1, MPHOSPH9, MRNIP, MSX2, MT2A, MTFMT, MTHFR, MTMR10, MTMR3, MTMR9, MUC20, MVP, MXD1, MXD4, MYBL1, MYO1D, MYO1E, MYO5A,
MYO9A, MYO9B, MYORG, NABP1, NADSYN1, NAGK, NATD1, NAV1, NAV2, NBEAL1, NBPF1, NBPF11, NBPF12, NBPF14, NBPF19, NBPF20, NCEH1, NCKAP5L, NCOA1, NCOA3, NCOA7, NDEL1, NDST2, NEDD1, NEDD4,
NEK1, NEK7, NEK9, NEURL1B, NFAT5, NFKBIZ, NGFR, NIBAN1, NIT1, NKTR, NLGN2, NLK, NLRP4, NMNAT1, NMT2, NOMO3, NOS1AP, NOTCH2, NPC1, NPC2, NPHP3, NPIPA2, NPIPB13, NPIPB2, NPIPB5,
NPTXR, NQO1, NQO2, NR4A3, NRBP1, NRGN, NRIP3, NSF, NUDT19, NUMA1, NUSAP1, NUTM2D, NUTM2E, NXF1, NXN, NXPH4, OAZ2, OCEL1, ODF2, OGA, OGDH, OGFRL1, OR2T33, ORMDL3, OS9,
OSBPL11, OSBPL7, OSBPL8, OSGIN1, OSTM1, OTUD3, OTUD7B, PABPC1, PAG1, PAIP2B, PANK3, PAQR3, PARP4, PBX4, PBXIP1, PCBP3, PCDHB15, PCLO, PCNX4, PCP4L1, PCSK5, PCYOX1, PCYOX1L, PCYT1A, PDCD6IP,
PDE1B, PDE6D, PDGFRA, PDLIM5, PDLIM7, PDPK1, PEAK1, PEDS1-UBE2V1, PELI1, PEPD, PFN4, PGAP1, PGBD1, PGM2L1, PGM3, PHETA1, PHF20L1, PHGDH, PHLDA1, PHLPP2, PHOSPHO1, PHTF1, PI4KA, PIK3C2A, PIK3R1,
PIKFYVE, PIP5K1B, PITPNA, PITRM1, PKD1, PKN2, PLA2G10, PLA2G15, PLAG1, PLAGL1, PLCD3, PLCD4, PLCG2, PLCL1, PLD2, PLD3, PLEKHH2, PLEKHM1, PLEKHM3, PLEKHO2, PLGLB2, PLLP, PLXNA3, PNPLA2, PNPLA4,
PNPLA8, PNRC1, PODXL, POLG2, POLGARF, POLK, POLN, POLR2A, POLR3GL, POPDC1, PPARD, PPFIA1, PPM1K, PPM1L, PPM1M, PPP1R12A, PPP1R13B, PPP1R15A, PPP1R21, PPP2R5B, PPP2R5D, PPP4R4, PPP6R3, PRDM2, PRICKLE4,
PRKAA1, PRKAG1, PRKCA, PRKD2, PRMT2, PRODH, PSEN1, PTAR1, PTGES2, PTGS1, PTPN1, PYGB, QSOX1, RAB11FIP1, RAB23, RAB2B, RAB33B, RAB3GAP1, RAB3IP, RAB5B, RAB8B, RABGAP1, RALGAPA1, RALGAPA2, RALGAPB,
RALGPS1, RANBP2, RANBP9, RAP2A, RAPGEF2, RAPH1, RB1CC1, RBBP5, RBM5, RCBTB2, RCOR1, REC8, RECK, RECQL, REEP6, REL, RETSAT, RFX3, RGS11, RGS2, RHBDD2, RIC1, RICTOR, RIMS3, RIOK3,
RIPK1, RMC1, RND1, RNF103, RNF141, RNF19A, RNF19B, RNPC3, ROBO1, ROCK2, RPAP2, RPL17-C18orf32, RPS6KA2, RPS6KA5, RRM2, RSAD2, RSPH3, RSRC2, RSRP1, RTL5, RTN1, RTN3, RYBP, S100A1, S100A13,
SAMD8, SAP130, SARAF, SATB1, SATB2, SBSN, SCAI, SCAMP2, SCML1, SCPEP1, SCYL2, SDCBP, SDE2, SEC24B, SEC31B, SECISBP2L, SEL1L, SELENOM, SEMA4B, SEMA4F, SEMA6C, SENP2, SEPTIN4, SERINC1, SERINC5,
SERPINB1, SERPINB9, SERPINI1, SERTAD1, SESN1, SESN2, SESN3, SETD2, SETX, SFTPA2, SFXN5, SGCB, SGK1, SGO2, SGPP2, SGTB, SH3BP5, SH3GL2, SH3PXD2B, SIAE, SIK2, SIPA1L2, SIRAL1, SIRT1, SIRT2,
SIRT4, SKI, SKIC2, SKP1, SLC12A1, SLC12A2, SLC12A4, SLC13A4, SLC25A23, SLC25A25, SLC25A42, SLC26A4, SLC26A6, SLC2A11, SLC2A13, SLC30A1, SLC30A3, SLC35A5, SLC35F5, SLC38A1, SLC44A2, SLC4A4, SLC4A8, SLC5A2, SLC66A3,
SLC6A4, SLC6A8, SLC8B1, SLC9A1, SLC9A4, SLF2, SLFN5, SLX4, SMAD4, SMARCD3, SMC5, SMC6, SMCHD1, SMG1, SMG6, SMIM14, SMIM29, SMN1, SMPD1, SNAP29, SNAPC2, SNPH, SNX1, SNX15, SNX19,
SNX29, SNX5, SOCS4, SON, SORBS1, SOS1, SOS2, SOX13, SP4, SP8, SPAG9, SPATA31F1, SPATA7, SPDYE10, SPECC1L, SPG7, SPICE1, SPINK9, SPIRE1, SPPL2A, SPRY4, SPTAN1, SQSTM1, SRD5A1, SRGAP2,
SRGAP2B, SRGAP2C, SRRM2, SRSF5, SS18, STARD9, STAT2, STAT3, STAU2, STIM2, STIMATE, STK17A, STK17B, STK24, STK38L, STK40, STOX1, STRIP2, STRN, STX16, STX17, STX1A, STX3, STX5, STX7,
STXBP1, STXBP3, SUFU, SULT1A4, SUN1, SUOX, SUSD6, SYAP1, SYNJ1, SYNM, SYNRG, SYP, SYTL2, SZT2, TACC1, TAF12, TAF13, TAF2, TAF3, TANC1, TANK, TAOK2, TARS3, TAS2R30, TAX1BP3,
TBC1D16, TBC1D20, TBC1D24, TBC1D3L, TBC1D4, TBC1D7, TBC1D8, TBCCD1, TBCK, TBX19, TBX20, TBX21, TBX3, TCAF1, TCAIM, TCF25, TDRKH, TECPR2, TENT4B, TEP1, TESK2, TEX2, TFAP2A, TFCP2L1, TG,
TGFA, TGFB1, TGM2, TGOLN2, THAP6, THAP8, THEMIS2, THUMPD1, TIGD2, TIGD3, TINF2, TIPARP, TK1, TKTL1, TLN1, TLN2, TLR5, TM7SF2, TMBIM6, TMEM127, TMEM132B, TMEM169, TMEM170A, TMEM175, TMEM182,
TMEM184B, TMEM184C, TMEM187, TMEM245, TMEM47, TMEM50B, TMEM86A, TMEM91, TMEM9B, TMF1, TMOD2, TMTC3, TNF, TNFAIP1, TNFRSF12A, TNFRSF19, TNKS, TNKS2, TNNC2, TNRC6C, TOM1, TOM1L2, TOR1B, TP53INP1, TP53INP2,
TPPP, TPR, TPT1, TPTE2, TRADD, TRAF4, TRAF6, TRAFD1, TRAK2, TRAM2, TRAPPC10, TRAPPC11, TRAPPC14, TRAPPC6B, TRIM23, TRIM3, TRIM33, TRIM36, TRIM38, TRIM4, TRIM52, TRIM62, TRIM66, TRIM73, TRIM74,
TRPC1, TSC1, TSC2, TSC22D2, TSC22D3, TSGA10, TSNAX, TSPAN13, TTBK2, TTC14, TTC21A, TTC21B, TTC28, TTPAL, TUBB2A, TUBB3, TUBB4B, TUBE1, TUBGCP5, TUBGCP6, TUFT1, TULP3, TUT7, TWSG1, TXNDC16,
TXNIP, TYW1B, UBAP2, UBE2D1, UBE2H, UBE4A, UBL3, UBL4A, UBL7, UBR3, UBR4, UBXN7, UEVLD, UGT8, ULBP1, ULBP2, UNC119, UNC5B, USB1, USO1, USP11, USP28, USP38, USP45, USP9X,
VAMP1, VCL, VDAC2, VIPR1, VMAC, VPS13B, VPS13C, VPS37A, VPS39, VPS8, VRK3, VSIG2, VWA5A, VWC2, WASHC4, WBP1, WDR11, WDR19, WDR26, WDR27, WDR31, WDR44, WDR47, WDR7, WDR88,
WDR91, WIPI1, WNK1, WSB1, XPC, XPR1, YPEL1, ZBED6, ZBTB11, ZBTB3, ZBTB43, ZC3H10, ZC3H13, ZC3H6, ZCCHC24, ZER1, ZFHX3, ZFP36, ZFYVE1, ZFYVE16, ZKSCAN1, ZKSCAN2, ZKSCAN3, ZMAT1, ZMAT3,
ZMIZ2, ZNF10, ZNF117, ZNF211, ZNF222, ZNF280C, ZNF300, ZNF322, ZNF333, ZNF397, ZNF404, ZNF425, ZNF429, ZNF445, ZNF510, ZNF517, ZNF554, ZNF557, ZNF596, ZNF641, ZNF654, ZNF66, ZNF687, ZNF697, ZNF699,
ZNF70, ZNF721, ZNF75D, ZNF773, ZNF776, ZNF837, ZNF843, ZNF852, ZSCAN30, ZSCAN32, ZSWIM6, ZSWIM8, ZYG11B, ZZEF1

Down-regulated or lower (1534):
AARSD1, ABCB10, ABCE1, ABCF2, ABHD14B, ABRACL, ACAA2, ACAP1, ACOD1, ACOT11, ACP3, ACSL5, ACSM3, ACTRT3, ACY1, ADA, ADAP1, ADCY7, ADCY8, ADGRA2, ADGRG5, ADISSP, ADM5, ADNP, ADORA2B,
ADSS2, AEN, AGAP3, AGMAT, AGRN, AGTRAP, AHNAK, AHRR, AHSA1, AIFM1, AIMP1, AK2, AKT1S1, AKT2, ALDH18A1, ALDH1B1, ALDH1L2, ALG3, ALG5, ALG8, ALKBH2, ALKBH4, ALYREF, AMER1, AMN,
AMPD2, AMPD3, AMY1C, ANAPC13, ANKLE1, ANKRD13B, ANKRD18A, ANKRD22, ANKRD27, ANKRD55, ANP32B, ANP32E, ANXA1, ANXA11, AP1S1, AP1S3, APBA2, APBB1IP, APEX1, APH1A, APOBR, APOL4, ARHGAP25, ARHGAP30, ARHGAP4,
ARHGAP9, ARHGDIA, ARHGEF1, ARHGEF10, ARHGEF18, ARHGEF39, ARHGEF6, ARMC6, ARMH1, ARPC2, ARTN, ASB2, ASIC1, ASPHD1, ASPNAT, ATAD3A, ATAD3B, ATG13, ATIC, ATL3, ATP5F1A, ATP5ME, ATP5MK, ATP5PB, ATP5PO,
AUP1, AURKAIP1, B3GALT6, B3GNT7, B4GALT2, B4GALT5, B4GAT1, BAG1, BATF, BATF3, BCAT1, BCCIP, BCKDK, BCL11A, BCL2, BCL2L1, BDH1, BEX2, BIK, BIVM, BOD1, BOLA2-SMG1P6, BOLA2B, BOLA3, BOP1,
BRIX1, BTK, BTN3A2, BTN3A3, BUB1B, BYSL, BZW2, C15orf61, C16orf86, C1orf159, C1orf162, C1orf35, C1QBP, C2CD2, C2orf72, C4orf46, C8orf33, C9orf78, CABLES1, CACNA2D3, CACYBP, CAMK2B, CAPN15, CARD6, CARM1,
CARMIL2, CBFA2T3, CCAR2, CCDC106, CCDC124, CCDC167, CCDC34, CCDC78, CCDC86, CCM2, CCN3, CCND2, CCR1, CCR2, CCR5, CCR6, CCT2, CCT3, CCT4, CCT5, CCT6A, CCT7, CD180, CD244, CD300A,
CD300LB, CD320, CD36, CD70, CD72, CD84, CD93, CDC123, CDC25A, CDC42EP1, CDCA7, CDK2AP1, CDK4, CDK6, CDV3, CEBPD, CENPB, CENPV, CENPX, CEP41, CES1, CFAP298, CGREF1, CHCHD1, CHCHD4,
CHD3, CHMP6, CHST4, CIAO2A, CIDEB, CIITA, CISD3, CKLF, CLASP1, CLCF1, CLCN4, CLEC11A, CLEC12A, CLEC1B, CLIC1, CLMB, CLN3, CLPP, CLPX, CLTCL1, CLUH, CMPK1, CMTM3, CNBP, CNDP2,
CNIH4, CNOT9, CNPY2, CNPY3, COA3, COA4, COA6, COA7, COASY, COL24A1, COL27A1, COL8A2, COL9A3, COLGALT1, COLGALT2, COMMD9, COMT, COMTD1, COQ3, CORO1A, COX14, COX7B, COX7C, CPT1A, CPT1B,
CRLS1, CSF1R, CSK, CSNK1G2, CSPG4, CTBP1, CTDNEP1, CTDSP1, CTPS2, CTSG, CUL1, CUL4A, CUTA, CUTC, CXCR2, CXCR3, CXCR4, CXXC5, CYB561, CYB5D1, CYBC1, CYP51A1, CYSLTR1, DAXX, DAZAP1,
DBN1, DBNDD1, DBNDD2, DCAF6, DCPS, DCTD, DCTPP1, DCUN1D5, DDN, DDX18, DDX39A, DDX54, DDX56, DEAF1, DEF6, DENND1B, DENND1C, DEPTOR, DERL3, DGKZ, DGLUCY, DHCR24, DHCR7, DHODH, DHRS9,
DHX33, DHX37, DIPK1C, DIRAS1, DKC1, DLAT, DLGAP3, DLX1, DMAC1, DMAP1, DNAAF5, DNAJA3, DNAJC11, DNAJC17, DNAJC2, DNAJC5, DNAJC7, DNMT3A, DNPEP, DNPH1, DNTTIP2, DOHH, DOK2, DOK3, DPAGT1,
DPH2, DPP4, DPP7, DPYSL2, DTX2, DTX4, DTYMK, DUS2, DUS3L, DUS4L, DUSP3, DVL1, E2F2, EARS2, EBPL, ECHDC2, EDA2R, EEF1AKMT2, EEF1AKMT3, EEF1AKMT4, EEF2K, EEF2KMT, EHMT2, EI24, EIF2S2,
EIF3B, EIF3D, EIF3M, EIF4B, EIF4E, EIF4EBP1, EIF5AL1, ELAC2, ELAVL1, ELOVL6, EMB, EMG1, EMILIN2, EML3, ENG, ENPP6, ENTR1, ENTREP3, EPHA1, EPS8L2, ERFE, ERGIC2, ERH, ERICH4, ERP29,
ESD, ETF1, ETS2, EXOSC3, EXOSC4, EXOSC5, EXOSC7, F2RL3, FABP5, FADS2, FAIM, FAM107B, FAM156A, FAM204A, FAM216A, FAM32A, FAM53B, FARSA, FASN, FASTKD4, FBL, FBXL19, FBXO4, FBXO41, FBXO6,
FCER1A, FCHO1, FCHSD2, FDFT1, FDPS, FEN1, FES, FGR, FKBP4, FKBP8, FLAD1, FMC1-LUC7L2, FNDC10, FNDC3B, FOSL1, FOXJ3, FRY, FTSJ1, FTSJ3, FUNDC1, FUT4, FUT7, FUZ, FZD2, GADD45GIP1,
GALK1, GALP, GAPT, GAR1, GART, GAS6, GASK1B, GATA2, GATB, GATD1, GATD3, GCSH, GEMIN4, GGCT, GGT5, GHDC, GIGYF1, GINS1, GLIPR1, GLT1D1, GLT8D1, GLUL, GMPPB, GMPS, GNA13,
GNA15, GNAQ, GNL1, GNL3, GOLGA8Q, GOT2, GPATCH4, GPN1, GPR132, GPR160, GPR183, GPR35, GPR85, GPRC5C, GPSM3, GPT2, GRAMD4, GRAP2, GRB2, GRK1, GRK2, GRWD1, GSAP, GSPT1, GTF2H1,
GTF2I, GTF3C6, GTPBP4, GYPC, HAGHL, HAL, HAPLN4, HCK, HDAC2, HDDC2, HDDC3, HDGF, HDHD5, HEBP2, HINT1, HM13, HMGA1, HMGB1, HNMT, HNRNPC, HNRNPD, HNRNPF, HNRNPH3, HNRNPM, HNRNPR,
HNRNPUL1, HOMER3, HOXB7, HOXC11, HPDL, HPS4, HRH2, HS3ST3B1, HSBP1L1, HSD3B7, HSH2D, HSPA4, HSPA6, HSPA9, HSPB1, HSPBAP1, HSPBP1, HSPD1, HSPE1, HTR7, HVCN1, IARS1, IFRD2, IGF2BP1, IGFBP2,
IGFBP4, IGFBP7, IGLL1, IGSF10, IKZF1, IL15RA, IL16, IL1RN, IL27RA, IL2RA, IL31RA, IL3RA, IL6R, IL7R, ILF2, ILF3, IMP4, IMPA2, IMPDH1, INF2, INHBA, INO80D, INO80E, INPPL1, INSIG1,
INTS14, IPCEF1, IPO4, IPO5, IPO8, IRAG1, IRAK1, IRF5, IRF8, IRX3, ISOC2, ITGA4, ITGAL, ITGB1BP1, ITPA, ITPR3, JADE1, JADE2, JAML, JMJD4, JPT2, JTB, KARS1, KAT2A, KCNA3,
KCNAB2, KCNE5, KCNF1, KCNK10, KCNK17, KCNN4, KCTD15, KIAA0930, KIF17, KIF22, KIRREL2, KIT, KLF1, KLF16, KPNA3, KPNB1, KRABD3, KREMEN2, KYAT1, KYNU, L3MBTL2, L3MBTL3, LAMP5, LAMTOR1, LAMTOR2,
LARP1, LARS1, LAS1L, LDHA, LDHB, LDLRAD4, LETM1, LGALS12, LGALS9, LILRA2, LILRB4, LIMD2, LLPH, LMNB2, LOC102724560, LONP1, LONRF1, LPAR4, LPAR5, LPCAT1, LRFN4, LRIG3, LRP3, LRP5, LRRC14B,
LRRC34, LRRC45, LRRC59, LSM1, LSM11, LSM12, LSM2, LSM3, LSM4, LSM5, LSM7, LTAP1, LTBR, LTK, LTV1, LY9, LYAR, LYL1, LYZ, LZIC, LZTS2, MACROH2A1, MACROH2A2, MAGOHB, MAK16,
MAP4K1, MAPK12, MAPKAPK3, MARCHF9, MARS1, MARVELD1, MATK, MAZ, MBTD1, MCAT, MCEMP1, MCM3, MCM4, MCM5, MCM6, MCM7, MCMBP, MCRIP2, MED22, MEIOB, MEST, METAP1D, METTL21A, METTL26, METTL5,
MEX3A, MFNG, MGLL, MGST1, MGST2, MICAL1, MICALL1, MICOS13, MIIP, MILR1, MIMS1, MIURF, MIX23, MKKS, MLKL, MLLT1, MLLT6, MLST8, MMAB, MMACHC, MMP14, MND1, MNDA, MOGAT3, MORF4L1,
MPEG1, MPO, MPPED1, MPZL1, MPZL3, MRAS, MRE11, MRM1, MRM2, MRPL1, MRPL11, MRPL12, MRPL13, MRPL14, MRPL15, MRPL16, MRPL17, MRPL18, MRPL19, MRPL20, MRPL24, MRPL3, MRPL30, MRPL32, MRPL33,
MRPL34, MRPL36, MRPL37, MRPL4, MRPL44, MRPL47, MRPL51, MRPL52, MRPL57, MRPL58, MRPL9, MRPS15, MRPS16, MRPS17, MRPS18C, MRPS2, MRPS23, MRPS24, MRPS26, MRPS34, MRPS35, MRPS5, MRPS7, MRTO4, MS4A3,
MS4A4A, MS4A4E, MS4A6A, MS4A7, MSANTD3, MSMO1, MSN, MSTO1, MTA1, MTA2, MTCH2, MTDH, MTFP1, MTHFD1, MTHFD1L, MTLN, MTMR1, MTMR11, MTMR2, MTSS2, MTX3, MUS81, MVB12A, MYADM, MYBBP1A,
MYBL2, MYBPH, MYC, MYDGF, MYH6, MYL6B, MYO19, MYO7A, MZT2A, NAA20, NAA38, NAA50, NABP2, NAGPA, NAIP, NANOS3, NARS1, NAT10, NAT14, NAV3, NBPF8, NCBP2AS2, NCF2, NCF4, NCLN,
NCOA3, NCS1, NDST1, NDUFAB1, NDUFAF4, NDUFAF8, NDUFS2, NDUFS3, NDUFS8, NELFCD, NEUROG3, NEXN, NFAM1, NFATC2, NFE2, NGDN, NHP2, NIFK, NIP7, NIPAL2, NKD2, NKRF, NLE1, NLRC3, NLRC4,
NLRP2, NME1, NME2, NME4, NMI, NMRAL1, NOB1, NOC2L, NOD2, NOL10, NOL11, NOL12, NOL6, NOLC1, NOP10, NOP14, NOP16, NOP2, NOP56, NOP58, NOTUM, NPDC1, NPM1, NPM3, NPRL3,
NR1D1, NR2C2AP, NR2F6, NREP, NRG4, NRROS, NSMAF, NTHL1, NTMT1, NTPCR, NTRK3, NTSR1, NUAK1, NUCB2, NUDC, NUDT3, NUDT5, NUDT8, NUFIP1, NUP62, NUP85, NUS1, NXF3, NXT1, OAF,
OBSL1, OCIAD2, OFD1, OTULINL, OVCA2, P2RX5, P2RY2, P2RY6, P2RY8, PA2G4, PABPN1, PACSIN3, PAICS, PAK1IP1, PALD1, PALM2AKAP2, PALS2, PARK7, PARL, PARP14, PARVB, PCBP1, PCDHGC3, PCED1A, PCNP,
PDCD2, PDCD2L, PDCD5, PDE4A, PDE4DIP, PDIA6, PDLIM2, PECAM1, PEF1, PES1, PFAS, PFDN2, PFDN6, PFKP, PGAM4, PGAM5, PGAP4, PGLS, PHACTR3, PHB1, PHB2, PHF10, PHF14, PHF19, PHF23,
PHF5A, PHLDA3, PHYHIP, PICK1, PIGB, PIGBOS1, PIK3R5, PITPNM2, PKD1L3, PKIB, PKMYT1, PKN3, PLA2R1, PLAC8, PLCB2, PLCXD1, PLD6, PLEK, PLEKHJ1, PLIN4, PLOD3, PLPPR3, PLXNB1, PLXND1, PM20D2,
PMM2, PMVK, PNPT1, PODXL2, POGK, POLD1, POLD2, POLD3, POLE2, POLE3, POLR1B, POLR1D, POLR1G, POLR1H, POLR3D, POLR3G, POLR3H, POLRMT, POP7, POU6F1, PPA1, PPAN-P2RY11, PPARGC1B, PPFIA3, PPIA,
PPIB, PPIF, PPIH, PPIL1, PPM1G, PPP1R14B, PPP1R27, PPP5C, PPP6R1, PPRC1, PRDM1, PRDM10, PRDM13, PRDM8, PREB, PRKACB, PRLR, PRMT1, PRMT3, PRMT5, PRMT6, PRMT7, PRORP, PRR33, PRR5,
PRR7, PRTN3, PRXL2A, PSAT1, PSMA2, PSMA3, PSMA6, PSMA7, PSMB10, PSMB5, PSMB8, PSMC1, PSMC3, PSMD13, PSMD7, PSMG1, PSMG3, PSMG4, PSTPIP1, PSTPIP2, PTAFR, PTDSS2, PTGES2, PTGES3, PTGFRN,
PTGIR, PTMA, PTP4A3, PTPMT1, PTPN22, PTPN3, PTPN7, PTPRA, PTRH2, PUM3, PUS1, PWWP2B, PWWP3A, PYCARD, PYCR1, PYCR3, PYDC1, QRSL1, QTGAL, QTRT1, QTRT2, RAB27A, RAB33A, RAB34, RAB3IL1,
RAB7B, RAD51D, RAI1, RAN, RANBP1, RANGAP1, RAP1GAP, RASA4, RASAL3, RASGRP2, RASSF1, RASSF2, RBBP4, RBM17, RBMXL1, RCAN1, RCC1, RCN1, RCSD1, RDH14, REEP3, RELL2, REPIN1, RET, REXO4,
RFC3, RFLNB, RFNG, RFXANK, RGCC, RGS14, RGS16, RGS18, RGS19, RHBDD3, RHOU, RILPL2, RIN1, RIN3, RIPOR1, RNASE12, RNASE2, RNASE3, RNASE6, RNASEH1, RNASEH2B, RNASET2, RNF125, RNF138, RNF167,
RNF175, RNF44, RNF7, ROBO3, RPF2, RPIA, RPL17-C18orf32, RPL34, RPL39L, RPL7, RPL7L1, RPL9, RPN1, RPP25, RPS10-NUDT3, RPS14, RPS19BP1, RPS24, RPS6KA4, RPS7, RPSA, RPUSD3, RRP1B, RRP7A, RRP9,
RRS1, RSKR, RSL1D1, RSL24D1, RTKN, RTN4R, RTP4, RTRAF, RUNX3, RUVBL1, RWDD4, RXFP1, RXRA, SACK1H, SALL4, SAMD10, SAMD13, SBNO2, SCARB1, SCD, SCIMP, SCMH1, SCO1, SCO2, SDF2L1,
SEC61A1, SELENOH, SELPLG, SENP3, SENP6, SEPHS1, SEPSECS, SEPTIN8, SEPTIN9, SERBP1, SERF1A, SERP1, SERPINB2, SERPINB8, SERPINH1, SERPINI2, SET, SF3A3, SF3B5, SFMBT2, SFXN4, SGTA, SH2D6, SH3D19, SH3TC1,
SH3TC2, SH3YL1, SHE, SHISA5, SHLD2, SIGLEC12, SIGLEC5, SIGLEC6, SINHCAF, SIRPB1, SKA3, SLA2, SLAMF8, SLC12A3, SLC12A7, SLC15A3, SLC15A4, SLC17A9, SLC19A1, SLC1A3, SLC22A16, SLC22A5, SLC25A19, SLC25A43, SLC27A2,
SLC27A5, SLC28A3, SLC29A1, SLC2A4RG, SLC2A5, SLC33A2, SLC35B1, SLC35C1, SLC35H1, SLC38A5, SLC38A7, SLC39A14, SLC39A3, SLC39A4, SLC39A8, SLC3A2, SLC43A1, SLC43A3, SLC4A3, SLC5A6, SLC75A1, SLC7A1, SLC7A5, SLCO4A1, SLIRP,
SMARCA4, SMARCD2, SMIM11, SMIM30, SMKR1, SMN2, SMTNL2, SMYD5, SNAI3, SNRNP40, SNRPA, SNRPA1, SNRPB, SNRPD2, SNRPE, SNRPF, SNRPG, SNTB1, SNU13, SNUPN, SNX17, SNX20, SOAT2, SORBS3, SORD,
SOX12, SOX4, SPART, SPCS2, SPECC1, SPI1, SPINT1, SPINT2, SPNS1, SPNS3, SPON2, SPPL2A, SPRYD4, SPTLC2, SRGN, SRMS, SRP72, SRP9, SRPRB, SRRD, SRSF9, SS18L2, SSBP1, SSBP4, SSR2,
SSRP1, SSU72, ST14, ST3GAL3, ST3GAL4, ST3GAL6, ST6GAL1, ST6GALNAC4, STARD13, STEAP3, STK11, STOML2, STT3A, STX10, SULT1B1, SUPV3L1, SURF4, SURF6, SUSD1, SUSD3, SYK, SYNGAP1, SYNGR1, SYNGR3, SYNJ2,
SYTL1, TACO1, TACR1, TAF5, TAGAP, TANGO6, TANK, TBKBP1, TBL1XR1, TBX6, TCF7L1, TCF7L2, TCOF1, TCP1, TERT, TES, TESMIN, TFAP4, TFB2M, TFDP1, TFEC, TFR2, TGFBRAP1, TGIF2, TGM5,
THAP11, THAP4, THAP7, THBD, THBS4, THOC3, THOC7, THRA, THSD7A, TIGD5, TIMCC, TIMM10, TIMM13, TIMM21, TIMM23, TIMM44, TIMM50, TIMM8B, TIMM9, TIPIN, TLCD3A, TLE5, TLR1, TMC6, TMC8,
TMED10, TMED3, TMED9, TMEM101, TMEM102, TMEM109, TMEM121, TMEM121B, TMEM126A, TMEM144, TMEM147, TMEM161A, TMEM163, TMEM183A, TMEM223, TMEM229B, TMEM233, TMEM94, TMEM97, TMSB4X, TMSB4Y, TMT1B, TMUB1, TMX2, TNFAIP3,
TNFRSF14, TNFSF13, TNFSF13B, TNNI3, TNPO2, TNS1, TOE1, TOMM22, TOMM34, TOMM40, TOMM40L, TOMM5, TOMM6, TOR1A, TOR3A, TPM4, TRABD, TRIAP1, TRIM14, TRIM22, TRIM65, TRIP13, TRIP6, TRMT10C, TRMT5,
TRMT61A, TRMU, TRPM2, TRPV2, TRUB2, TSFM, TSKU, TSLIG3C, TSNARE1, TSPAN32, TSR1, TSR3, TSSC4, TTC27, TTC7A, TTLL12, TUBA4A, TUBA8, TUBGCP4, TWNK, TXN2, TXNDC15, TXNDC5, TYRO3, TYSND1,
UBALD1, UBE2C, UBE2E1, UBE2M, UBE2Z, UBL4A, UBTF, UBXN11, UBXN8, UCK2, UFC1, UGCG, UHRF1, UMPS, UNC13D, UNC93B1, UNG, UPF2, UQCC3, UQCR10, UQCRFS1, UQCRH, URI1, USP20, USP36,
UTF1, UTP11, VAMP8, VARS1, VAV1, VDAC1, VDAC3, VEGFB, VENTX, VILL, VIT, VMA21, VPS52, VRK1, VTA1, WDFY1, WDR12, WDR18, WDR4, WDR43, WDR49, WDR5, WDR74, WDR77, WIPF1,
WIZ, WNT10B, WNT6, WT1, WWC1, XAF1, XBP1, XPOT, XRCC5, YARS1, YARS2, YBX3, YDJC, YIPF2, ZBED1, ZBTB12, ZBTB2, ZBTB33, ZBTB47, ZC3H12D, ZC3H7B, ZCCHC3, ZDHHC9, ZFP36L2, ZHX2,
ZIC2, ZMYM3, ZMYND11, ZMYND8, ZNF114, ZNF121, ZNF146, ZNF165, ZNF169, ZNF195, ZNF239, ZNF32, ZNF337, ZNF358, ZNF37A, ZNF385A, ZNF395, ZNF438, ZNF512B, ZNF524, ZNF532, ZNF556, ZNF584, ZNF593, ZNF598,
ZNF618, ZNF668, ZNF689, ZNF692, ZNF710, ZNF747, ZNF783, ZNF787, ZWINT

Gene set: GSE103068 5 V 7 VOLASERTIB HUMAN
Study: GSE103068
